# BRD-K58214070_N-{3-[(2-Chloro-acetyl)-(4-nitro-phenyl)-amino]-propyl}-2,2,2-trifluoro-acetamide_HT29_6.0_h_10.0_um

Organism: Homo sapiens
Source: Harmonizome dataset LINCS L1000 CMAP Signatures of Differentially Expressed Genes for Small Molecules
Set type: small molecule perturbation
Association: gene-small molecule associations by differential expression of gene following small molecule perturbation
Measurement: gene expression by L1000 assay

Increased expression (77):
- 1060P11.3
- ABCC1 (ATP binding cassette subfamily C member 1 (ABCC1 blood group))
- ACKR3 (atypical chemokine receptor 3)
- ADM (adrenomedullin)
- AKR1C1 (aldo-keto reductase family 1 member C1)
- AKR1C2 (aldo-keto reductase family 1 member C2)
- ATF3 (activating transcription factor 3)
- BAG3 (BAG cochaperone 3)
- BMP2 (bone morphogenetic protein 2)
- BTG2 (BTG anti-proliferation factor 2)
- CAV1 (caveolin 1)
- CCN5 (cellular communication network factor 5)
- CDKN1A (cyclin dependent kinase inhibitor 1A)
- CEP15 (centrosomal protein 15)
- CHI3L1 (chitinase 3 like 1)
- CTSL (cathepsin L)
- CXCL2 (C-X-C motif chemokine ligand 2)
- CXCL8 (C-X-C motif chemokine ligand 8)
- DDIT3 (DNA damage inducible transcript 3)
- DDIT4 (DNA damage inducible transcript 4)
- DNAJB4 (DnaJ heat shock protein family (Hsp40) member B4)
- DUSP1 (dual specificity phosphatase 1)
- DUSP2 (dual specificity phosphatase 2)
- EGR1 (early growth response 1)
- FN1 (fibronectin 1)
- FOS (Fos proto-oncogene, AP-1 transcription factor subunit)
- FOSB (FosB proto-oncogene, AP-1 transcription factor subunit)
- FOSL1 (FOS like 1, AP-1 transcription factor subunit)
- FOXO3 (forkhead box O3)
- GADD45B (growth arrest and DNA damage inducible beta)
- GCLM (glutamate-cysteine ligase modifier subunit)
- GPM6B (glycoprotein M6B)
- HBEGF (heparin binding EGF like growth factor)
- HERPUD1 (homocysteine inducible ER protein with ubiquitin like domain 1)
- HLA-DQA1 (major histocompatibility complex, class II, DQ alpha 1)
- HMGCS1 (3-hydroxy-3-methylglutaryl-CoA synthase 1)
- HMOX1 (heme oxygenase 1)
- HSP90B1 (heat shock protein 90 beta family member 1)
- HSPA6 (heat shock protein family A (Hsp70) member 6)
- HSPH1 (heat shock protein family H (Hsp110) member 1)
- IER5 (immediate early response 5)
- IFRD1 (interferon related developmental regulator 1)
- INSIG1 (insulin induced gene 1)
- ISG20 (interferon stimulated exonuclease gene 20)
- JAG1 (jagged canonical Notch ligand 1)
- JUN (Jun proto-oncogene, AP-1 transcription factor subunit)
- JUNB (JunB proto-oncogene, AP-1 transcription factor subunit)
- KDM3A (lysine demethylase 3A)
- KLF6 (KLF transcription factor 6)
- KLHL24 (kelch like family member 24)
- MAFB (MAF bZIP transcription factor B)
- MAFF (MAF bZIP transcription factor F)
- MAN1A1 (mannosidase alpha class 1A member 1)
- MMP3 (matrix metallopeptidase 3)
- MT1X (metallothionein 1X)
- ORM1 (orosomucoid 1)
- PCOLCE2 (procollagen C-endopeptidase enhancer 2)
- PFKFB3 (6-phosphofructo-2-kinase/fructose-2,6-biphosphatase 3)
- PIR (pirin)
- PLPP3 (phospholipid phosphatase 3)
- RHOB (ras homolog family member B)
- ROBO1 (roundabout guidance receptor 1)
- RPS6KA2 (ribosomal protein S6 kinase A2)
- SELE (selectin E)
- SERTAD2 (SERTA domain containing 2)
- SFN (stratifin)
- SIK1 (salt inducible kinase 1)
- SLC2A3 (solute carrier family 2 member 3)
- SLC7A11 (solute carrier family 7 member 11)
- SNAI2 (snail family transcriptional repressor 2)
- SQSTM1 (sequestosome 1)
- STC1 (stanniocalcin 1)
- THBD (thrombomodulin)
- TXNRD1 (thioredoxin reductase 1)
- UGDH (UDP-glucose 6-dehydrogenase)
- VEGFA (vascular endothelial growth factor A)
- ZFP36 (ZFP36 zinc finger CCCH-type)

Decreased expression (19):
TFPI2 CCNA2 DKK1 PDZK1 PLK1 RGS2 TCN1 MARCKSL1 CD44 RARRES1 RGS13 CDC20 SLC3A1 ACTN1 POLE2 HOXA10 ZBTB18 NRIP1 GSTP1
